Organism: Homo sapiens
Source: Enrichr library RNAseq Automatic GEO Signatures Human
Set type: genes differentially expressed between conditions of a GEO RNA-seq study

Up-regulated or higher (250):
AARS1, AC010547.9, ACOT7, ACR, ACTA2, ADSL, AHCY, AJUBA, ALDH1A3, ALYREF, ARHGAP19, ARHGAP30, ARHGEF2, ARHGEF3, ARNT2, ARPC1A, ASH2L, ASS1, ATF5, ATL3, ATP2A1, BOLA3, BTBD2, BTNL10P, C5,
C5orf22, C8orf33, C9orf153, CABLES2, CARS1, CASC3, CBX1, CCDC150P1, CCDC7, CCNI, CCT3, CCT4, CDC20, CDC42EP2, CDCA4, CDCA7L, CDT1, CENPH, CENPN, CFAP68, CFAP70, CHMP3, COPZ1, CORO7-PAM16, CPSF3,
CSNK1G1, CSNK2A1, CTH, CTSZ, CYBB, DARS2, DASS-161H22.6, DCTN4, DHFRP1, DNAJA4, DPH5, DYNC1LI1, ECH1, EIF3F, EIF4EBP1, ELP4, ENDOU, EPRS1, EPS8L2, ETFB, F8, F8A1, FAAH, FBL, FBXW10B,
FLACC1, FOXP1, FYN, GDI2, GFPT1, GFUS, GLE1, GOLGA1, GPKOW, GPRASP2, GTF3C3, GYG1, HACL1, HADH, HCG27, HDAC2, HMGB2, HMGN2, HOXA7, HSD17B10, HSPA4, IFT46, IMPACT, IMPDH2, IPO5,
IQCH, ISG20, KARS1, KCTD18, KIF5B, KLF11, KLHL12, KRT8P39, LACTB2, LARS1, LDHC, LEFTY1, LGR6, LPIN1, LRRC20, LRRC37A11P, LRRC37A9P, LY6K, MAP3K5, MARS1, MCM2, MCM6, MED18, MMADHC, MMP21,
MORF4L1, MOSPD2, MRPL10, MRPS27, MSANTD1, MTHFD1, MTHFD2, MTMR2, MUTYH, MYL6P1, MYO1G, NAPSB, NARS1, NBR1, NCAPD2, NFU1, NONO, NR1D2, NR1H3, NRBP1, NUPR1, ODC1, ORC1, PARVG, PBK,
PER3, PHGDH, PIP5KL1, PKD1L1, PLEKHS1, POU2F2, PPID, PPP1R10, PPP1R3B, PPP2R1B, PPP2R3C, PRDM4, PRDX5, PRIM1, PRKAG1, PRKCQ, PRMT5, PRPF6, PSMB6, PSMB7, PSMC3, PTAFR, PTBP3, PTGDR2, RAB3GAP1,
RAB3IL1, RAD21, RAD51, RAPGEF3, RBM15, RBM3, RNASEH2A, RNF135, RNF183, RNF38, RNH1, RP11-153M3.1, RP11-291L22.9, RP11-343C2.11, RP11-446E24.4, RP11-452N17.1, RP11-69H7.2, RPA2, RPL12, RPS12, RPS2, RPS2P5, RPS6KA2, RPSA, SARS1,
SCAF8, SF3A1, SF3B2, SIGLEC1, SIPA1L1, SLC16A3, SLC43A2, SMARCA1, SMC1B, SMC3, SNHG32, SNX2, SPA17, SPOCK2, SRMS, STIP1, TADA2A, TASOR, TBC1D26, TBC1D5, TBL1X, TBX15, TCAIM, TET1, TFAP2E,
TIGD2, TIGD6, TIMM44, TINCR, TIPIN, TMEM79, TMSB4X, TOR4A, TP53, TRIM6, TRIM71, TRNAU1AP, TXNIP, UBA52, UBB, ULK2, VPS33A, VPS36, WARS1, XPNPEP3, XPO4, YARS1, ZCWPW1, ZNF185, ZNF76

Down-regulated or lower (250):
AASS, ABCA2, ACAD11, ADAMTS15, ADAMTS2, ADCY9, ADGRA3, AGRN, AKAP12, AL589743.1, ALDH8A1, AMFR, AMY2B, ANGEL1, ARC, ARFRP1, ARL10, ARSA, ASIC1, ATP7B, B4GAT1, BAIAP3, BMP6, BOC, BSG,
BTN2A2, C11orf96, CACNG8, CADM1, CALR, CAVIN4, CD109, CD46, CDC34, CDS2, CFAP44, CH507-9B2.3, CHERP, CHPF, CKMT1B, CLSTN2, CLSTN3, CLU, CLUHP3, CNNM1, CNPY3, COCH, COL14A1, COL18A1, COL27A1,
COL2A1, COL4A1, COL4A2, COL4A6, COL6A1, COLQ, CPD, CRIM1, CXCR4, DAGLB, DELE1, DENND3, DGCR5, DISP1, DNAJB11, DPAGT1, DPM2, EBF3, EFNA3, EFNB3, EGR1, EMD, ENPP2, ENTPD4, EPHA2,
EPHX1, EXD2, FAM219B, FAM27E3, FECH, FGFR3, FKBP2, FLNA, FLT1, FOSB, GADD45B, GALK1, GALNT14, GALNT18, GHDC, GLA, GNG4, GOLM1, GPR155, GPR50, GRID1, HEG1, HIKESHI, HLA-A, HSP90B1,
HSPA5, HSPG2, HYOU1, IFFO1, IGSF8, INTS6L, ITGA1, JUNB, KCNC3, KIFC2, L1CAM, L3HYPDH, LAMA1, LAMA5, LAMB2, LBH, LGALS3BP, LPCAT4, LRP8, LSR, LUC7L, LUC7L3, MAFB, MATCAP1, METTL3,
MFGE8, MMP15, MOGS, MOXD1, MRPS25, MT-CYB, MT-ND1, MT-ND3, MT-ND4, MT-ND4L, MT-ND5, MT-ND6, MTG1, MTRNR2L11, MTRNR2L12, NDNF, NEB, NEFM, NELL2, NID2, NME3, NPDC1, NPTXR, NRCAM, NRXN3,
NXPH4, OLFM2, PAM, PAQR4, PAQR8, PBXIP1, PCED1A, PDIA4, PGGHG, PIGQ, PKD2, PLAT, PLBD2, PLPP3, PLXNA2, PLXND1, PNISR, PNPLA6, POGLUT1, PON2, PPFIA4, PRAF2, PRKACA, PRNP, PTGES2,
PTGFRN, PTK7, PTPRD, PTPRM, PTPRO, QPCTL, RETSAT, RNF128, RNF150, RP11-159D12.5, RP3-403A15.5, RRBP1, RSRP1, RTL10, RTL8C, RTN4RL1, S1PR2, SAT1, SCD5, SCRN2, SCUBE1, SEMA4F, SGPL1, SH3GLB2, SIGMAR1,
SLC16A10, SLC19A1, SLC1A1, SLC20A1, SLC2A1, SLC2A13, SLC33A2, SLC37A4, SLC39A1, SLC39A4, SLC47A1, SLC6A15, SLC7A1, SLIT3, SPRED2, SQLE, ST7, STIM1, STOM, STUM, SULF2, SUMF2, SUSD4, SYNGR2, SYP,
TAP2, TCTA, TENM4, TENT5C, TFRC, TIMP3, TMEM129, TMEM132A, TMEM132B, TMEM132E, TMEM138, TNC, TNFRSF12A, TPP1, TSPAN31, TSPAN7, UNC5A, VCL, WDR27, XYLT1, XYLT2, YRDC, ZCCHC12, ZDHHC24, ZNF512

Gene list: Individual Rbm17 U2Surp Cherp GSE107648 1
Study: GSE107648
